clozapine-6947
Homo sapiens, Harmonizome dataset CMAP Signatures of Differentially Expressed Genes for Small Molecules

Set type: small molecule perturbation
Association: gene-small molecule associations by differential expression of gene following small molecule perturbation
Measurement: gene expression by microarray

Increased expression (99):
- ABHD14A (abhydrolase domain containing 14A)
- APOM (apolipoprotein M)
- ARFRP1 (ARF related protein 1)
- ARHGEF6 (Rac/Cdc42 guanine nucleotide exchange factor 6)
- ARL4C (ARF like GTPase 4C)
- ASB1 (ankyrin repeat and SOCS box containing 1)
- ASTN2 (astrotactin 2)
- BLVRA (biliverdin reductase A)
- CACFD1 (calcium channel flower domain containing 1)
- CACNA1D (calcium voltage-gated channel subunit alpha1 D)
- CAMSAP1 (calmodulin regulated spectrin associated protein 1)
- CASP2 (caspase 2)
- CCN1 (cellular communication network factor 1)
- CCPG1 (cell cycle progression 1)
- CD82 (CD82 molecule)
- CEP290 (centrosomal protein 290)
- CLCN2 (chloride voltage-gated channel 2)
- CLEC10A (C-type lectin domain containing 10A)
- CNGB3 (cyclic nucleotide gated channel subunit beta 3)
- CREM (cAMP responsive element modulator)
- CTNND2 (catenin delta 2)
- DMC1 (DNA meiotic recombinase 1)
- EDRF1 (erythroid differentiation regulatory factor 1)
- EHBP1L1 (EH domain binding protein 1 like 1)
- EIF1AY (eukaryotic translation initiation factor 1A Y-linked)
- EMSY (EMSY transcriptional repressor, BRCA2 interacting)
- FCER1A (Fc epsilon receptor Ia)
- FGFR2 (fibroblast growth factor receptor 2)
- GAB2 (GRB2 associated binding protein 2)
- GNL3LP1 (G protein nucleolar 3 like pseudogene 1)
- GON4L (gon-4 like)
- GOSR2 (golgi SNAP receptor complex member 2)
- GPR137 (G protein-coupled receptor 137)
- HGFAC (HGF activator)
- HIVEP2 (HIVEP zinc finger 2)
- HSPA12A (heat shock protein family A (Hsp70) member 12A)
- IBA57 (iron-sulfur cluster assembly factor IBA57)
- KAZN (kazrin, periplakin interacting protein)
- KDM4B (lysine demethylase 4B)
- KIF21B (kinesin family member 21B)
- KLF5 (KLF transcription factor 5)
- KLF7 (KLF transcription factor 7)
- LBX1 (ladybird homeobox 1)
- LPIN1 (lipin 1)
- MAP1A (microtubule associated protein 1A)
- MAPKBP1 (mitogen-activated protein kinase binding protein 1)
- MECP2 (methyl-CpG binding protein 2)
- MFN2 (mitofusin 2)
- MFSD11 (major facilitator superfamily domain containing 11)
- MINDY1 (MINDY lysine 48 deubiquitinase 1)
- MSI1 (musashi RNA binding protein 1)
- MTRF1L (mitochondrial translation release factor 1 like)
- MYOF (myoferlin)
- N4BP3 (NEDD4 binding protein 3)
- NEAT1 (nuclear paraspeckle assembly transcript 1)
- NEBL (nebulette)
- NEK9 (NIMA related kinase 9)
- NFKBIB (NFKB inhibitor beta)
- NKX3-2 (NK3 homeobox 2)
- NR2E3 (nuclear receptor subfamily 2 group E member 3)
- OASL (2'-5'-oligoadenylate synthetase like)
- PASK (PAS domain containing serine/threonine kinase)
- PATZ1 (POZ/BTB and AT hook containing zinc finger 1)
- PAX4 (paired box 4)
- PDCD6 (programmed cell death 6)
- PKD1L1-AS1 (PKD1L1 antisense RNA 1)
- PLA2G5 (phospholipase A2 group V)
- PLEKHB1 (pleckstrin homology domain containing B1)
- PLPBP (pyridoxal phosphate binding protein)
- PPP2R3A (protein phosphatase 2 regulatory subunit B''alpha)
- PSKH1 (protein serine kinase H1)
- RBM19 (RNA binding motif protein 19)
- RFTN1 (raftlin, lipid raft linker 1)
- RNF19B (ring finger protein 19B)
- RPAP1 (RNA polymerase II associated protein 1)
- RREB1 (ras responsive element binding protein 1)
- S100A13 (S100 calcium binding protein A13)
- S100A8 (S100 calcium binding protein A8)
- SERPINA1 (serpin family A member 1)
- SLC11A2 (solute carrier family 11 member 2)
- SLC12A5 (solute carrier family 12 member 5)
- SLC25A21 (solute carrier family 25 member 21)
- SLC6A9 (solute carrier family 6 member 9)
- SLC7A11 (solute carrier family 7 member 11)
- SNED1 (sushi, nidogen and EGF like domains 1)
- SPHK2 (sphingosine kinase 2)
- SPRYD7 (SPRY domain containing 7)
- SPTBN1 (spectrin beta, non-erythrocytic 1)
- STOML1 (stomatin like 1)
- TMEM53 (transmembrane protein 53)
- TRAK1 (trafficking kinesin protein 1)
- TSR3 (TSR3 ribosome maturation factor)
- USB1 (U6 snRNA biogenesis phosphodiesterase 1)
- WDR62 (WD repeat domain 62)
- WDR91 (WD repeat domain 91)
- WSCD1 (WSC domain sialate O sulfotransferase 1)
- ZBTB6 (zinc finger and BTB domain containing 6)
- ZNF335 (zinc finger protein 335)
- ZNF770 (zinc finger protein 770)

Decreased expression (100):
ABHD4, GTF3C5, CRY2, EAF2, LRRC20, RBL1, MGC12488, RNF123, GUCY1B2, MTRF1, PLEKHM2, BBOF1, ASB6, BAHD1, TM7SF3, DAGLA, RHPN1-AS1, TIMM50, SALL2, SLC27A6, BCKDHB, PDE12, PARD6A, DDX43, SCN1B,
LINS1, ETAA1, CASP3, KAT2A, TAF13, TRIM5, YEATS4, DRC8, BPGM, IP6K2, KMT5A, RAB3A, MEIS2, DHDDS, BICRA, MAN2C1, PGBD5, OTUD3, CIRSR, RNF19A, SLC25A10, ARMC7, ZNF253, TH, PIGL,
CCS, GLB1L2, PLA2G15, IFT88, NPIPB15, BBC3, ARC, IRX4, MCOLN3, STK25, NUS1P3, AP4M1, ZNF276, MAD1L1, L2HGDH, GIT1, ZMAT5, RIBC2, UBTD1, POLL, ZNF180, GTF2F2, URB2, ZNF768, SMARCAL1,
SEMA4A, CEP131, KLHL25, CCP110, NCAM2, TCTN2, SCUBE2, DDX6, ZNF767P, STARD5, ZNF574, MTCL1, H3C2, ANKS1A, FHIP2B, CEP72, SLC12A9, LGR4, TOLLIP, RTL10, SMPD2, TMC5, DDX54, SREK1IP1, VGF
